Organism: Mus musculus
Source: Enrichr library HDSigDB Mouse 2021
Set type: gene signatures collected for Huntington's disease research
Resource: https://www.hdinhd.org/

Genes (74):
Abhd8, Abtb2, Acot11, Acp2, Acsl6, Adck1, Ago3, Asb2, Atp10d, Bcan, Bcl2, Cd9, Cobl, Coprs, Cry1, Dcakd, Ddx23, Dnajb5, Dph1, Elmo1, Ep300, Etfdh, Fat3, Fmnl1, Hcn3,
Heatr5a, Hmga1, Itpkc, Kiss1r, Kpna6, Lef1, Letm2, Lrp4, Lsm2, Med25, Mib2, Mtmr11, Nectin1, Opa3, P3h4, Pan2, Pcdhb7, Pfkfb3, Pim1, Plekhb1, Plk3, Pon2, Ppp1r12b, Ppp1r18, Ptpra,
Rgs19, S1pr1, Setd7, Sik2, Snrnp48, Sorbs3, Sphk2, Spsb1, Srrm3, Stk36, Tbc1d16, Tm6sf1, Tmem198, Tra2a, Trim9, Trpv6, Ubash3b, Usp10, Wdfy2, Wdtc1, Wnk2, Zcchc2, Zdhhc18, Zfhx2

Gene list: Genes Down-Regulated In iSPNs Of 6 Mon HdhQ50 Vs HdhQ20 PMID32681824
Study: PMID:32681824
